# Mef2C Synapses Relevant Neurodevelopmental GSE87202 1

Organism: Mus musculus
Source: Enrichr library RNAseq Automatic GEO Signatures Mouse
Set type: genes differentially expressed between conditions of a GEO RNA-seq study

Up-regulated or higher (250):
Ociad2, Rspo2, Pip4k2c, Ntsr2, Dcbld1, Spink8, Slc14a1, Tgfb2, Vegfd, Prss35, Prkcg, Per3, Ust, Rasal1, Tenm4, Eif1b, Mycl, Sulf1, Pwwp2b, Fibcd1, Pappa2, Cplx2, Bmp2, Gpc4, Stum,
Fosl2, Pgf, Tub, Gins2, Tmem150c, Inpp4b, Aspg, Hrk, Arhgap25, Efnb2, St8sia3, Tmem181c-ps, Kdm6b, Epha7, Oprd1, Rasgrf1, Ghsr, Nedd9, Sebox, Egfem1, Sparc, Phldb2, Arhgef25, Gse1, Tnxb,
Adamts3, Rxfp1, Spon1, Caln1, Rtn4rl2, Nptx1, Alcam, Gm34583, Ryr1, Arpc5, Neurod6, Galnt14, Pbx1, Clstn2, Gabra5, Trpc4, Tle1, Wipf3, Ttc39c, Dtx4, Ptgs2, Cabp7, Ube2g2, Bmp3, Rtl3,
Fbxo7, Slit1, Itga8, Nts, Pou3f1, Golm1, Serinc2, Ccdc80, St6galnac5, Prkd1, Fancd2, Ncald, Epn3, B3galt2, Col22a1, Onecut2, Grin3a, D930048N14Rik, Hs6st2, Cpne7, Disp3, Igsf1, Sipa1l3, Rasgrp1, Vegfc,
Lamb1, Dach1, Epha6, Mc4r, Npas2, Me1, Trpc5, Galnt16, Pcdh10, Csmd3, Ift57, Sntb2, Crim1, Ptprk, Hspa2, Plxna1, Tagap, Slc24a4, Itga11, Col5a2, Gm28437, Zfp189, Htr1b, Tyro3, Gabrb1,
Nxph4, Rab15, Dgkg, Glipr1, Wdr1, Fkbp5, Slc30a2, Nell2, Lrrn2, Itprid1, Kcne5, Mettl24, Nr3c2, Zmynd8, Vwc2l, Cd44, Klf5, Rspo3, Mef2c, Prss23, Schip1, Susd6, Trp73, Spr-ps1, Chgb,
Ephx2, Ldb2, Blnk, Slc9a4, Dkk3, St8sia2, Ccdc3, Mdga1, Rps2-ps10, Zfhx4, Chst11, Aqp4, Matn2, Stac2, Syn3, Bok, Cpne4, Penk, Gria1, Pkp2, Tmem74, Klhl3, Prkca, Jam3, Grb10,
Gpr161, Dock9, Epha3, Cbln2, Synm, Drd5, Fzd8, Rab38, Ehd3, Tesc, Traf3, Sh3bp5, Hivep3, Scn3b, Cwh43, Gm14584, Tmem232, Rhou, Syt5, Prkag2, Nnat, Prkce, Ass1, Man1a, Epb41,
Chrna5, Tunar, Lrp1b, Nt5c3, Col6a3, Hyls1, Snta1, Nr4a3, Palmd, Fam124a, Unc13c, Ctsc, Pcdh17, Ksr1, Mctp1, Tnn, Cdh9, Zfp37, Wnt7b, Slc9a2, Smim45, Cdkl4, Col6a5, Tmsb4x, Drd1,
Epha5, Fgf10, Cbln1, Ptpru, Cntnap4, Zfp385b, Grm1, Htr1a, Sox8, Tsc22d1, Nos1, Tdo2, Islr2, Cfap100, Rabgap1l, Prss12, Gm28661, Arhgef28, Chrm2, Deptor, Fbn2, Rasl10a, Orai2, Gfap, Aldh1a7

Down-regulated or lower (250):
Tnfrsf11a, Sun2, AI593442, Mgat5b, B3glct, Sec16b, Magi1, Vldlr, Pacsin3, Glp2r, Wls, Pacsin2, C1ra, Tspan33, Igfn1, Negr1, Map3k5, Osbp2, Man1a2, Chrdl1, C130074G19Rik, Rassf3, Slc9a5, Pak5, Tspan9,
Gm3029, Zbtb34, Mical3, Gcnt4, Rims3, Dpp10, Tmem145, Pdp1, Pak6, Rnf145, Lamp5, Nell1, Hrh2, Susd5, Fhod3, Arnt2, Lemd1, Ptgr3, Samd3, Tcap, Emx1, Wnt2b, Rcan2, Spats2l, Pip5k1b,
Ccdc136, Mdfic2, Lrp12, Itgav, Col15a1, Crhr1, Ddit4l, Igfbp4, Mb21d2, Chn2, Rnf144b, Brinp3, Ppfibp1, Vstm2l, Gpr12, Ca4, Sestd1, Emb, Atad2, Plcxd2, Sun1, Cntn6, Rasgrf2, Foxp1, Fcho1,
Herc6, Pde8b, Elmo1, Fgf12, Rnd1, Nlgn1, Hkdc1, Adarb1, Lrrc8c, Cpne5, Ptgfrn, Efhd2, Rragd, Xirp2, Scube1, Boc, Hgf, Met, Nol4, Whrn, Rasgef1b, Klhdc8a, Hr, Zdhhc8, Exph5, Rnf152,
Myo16, Tspan11, Kcnab3, Zfp941, Scn4b, Foxo3, Slit2, Luzp2, Rasgef1c, Aqp11, Kctd15, Tmem215, Spag5, Mybpc3, Pvalb, 1110002E22Rik, Mpp3, Dnajc21, Trhde, Diaph2, Rreb1, Stxbp6, Golt1a, C2cd4c, Kcnh5,
Inf2, Cux1, Nxf7, BC030499, Rora, Trpc3, Atp1a1, Nhsl3, Prkg2, Arhgap42, Phf21b, Efna5, Plk5, Net1, Rorb, Tle6, Vwa5b1, Rnf144a, Cpne9, Cckbr, Usp43, Rgs6, Ntng1, Klf6, Mat2b,
Tmem132d, Rps6ka3, Npnt, Coch, Cartpt, Doc2a, Adam33, Syt2, Kcnk4, Flrt1, Stard8, Afap1l1, Nrxn3, Ppm1l, Stx1a, Cds1, Plaat1, Gpr83, Rflnb, H2-M5, Thsd7a, Trhr2, Tshz1, Wnt9a, Ptpn3,
Parp8, Proser2, Gabrd, Csmd2, Dkkl1, Cdh6, Mark1, Mylk3, Sowahb, Lifr, Peg10, Septin11, Tafa2, Rims2, Kcnh1, Myo1b, Hrh3, Htr7, Ankrd6, Nyap2, Gm28040, Cntnap5a, Nrsn1, Tmem44, Cux2,
Nrg1, 6430571L13Rik, Camk4, Pcdh20, Rilpl1, Plch2, Etnk2, Tafa1, Pamr1, Col26a1, Cyp4x1, Ildr2, Pcdhac1, Pak1, Dcx, H2-T13, Lama4, Hs2st1, Rgs4, Gda, Dcbld2, Zbtb7c, Pdzrn3, Dact2, Sipa1l2,
Scnn1a, Plcb4, Lypd1, Siae, Chrm3, Rspo1, Hrh1, Trim66, Ttl, Kcnh4, Barx2, Kcnq3, Dtl, Tnfrsf19, Olfm2, Spsb3, Osbpl5, Slc13a5, Frzb, Glt8d2, Unc5d, Klhl23, Extl3, Prmt8

Study: GSE87202
